Organism: Homo sapiens
Source: Harmonizome dataset LINCS L1000 CMAP Signatures of Differentially Expressed Genes for Small Molecules
Set type: small molecule perturbation
Association: gene-small molecule associations by differential expression of gene following small molecule perturbation
Measurement: gene expression by L1000 assay

Increased expression (83):
LUM SFN CD36 IGFBP7 BBLN FOSB FCER1A RPS4Y1 AKR1B1 EPHX2 NQO2 RNASE6 POSTN TMEM45A CFB IFITM1 S100A9 SAT1 EMP3 DDX3Y VEGFA CLC CST3 FCER1G VCAN
DCN CSTA EPHX1 CLEC11A GRN RGCC TMEM158 CAPN2 GADD45A TSC22D3 AK2 DUSP1 FCGRT NCF1C SERPINA1 GLO1 P4HTM CLEC4A CHI3L1 TPSB2 SERPINF1 NDRG2 HMOX1 COL6A1 ARL4C
S100P S100A8 NT5E RGS2 LTF VIM CES1 TPSAB1 NDRG1 STEAP1 EIF1AY EGR1 PLAU CXCL8 GPX1 FOS ORM1 PRKAR2B GPX3 COL6A2 IDO1 1060P11.3 HLA-DQA1 AP3D1 PDZK1IP1
PMAIP1 FLOT1 KDM5D FOSL1 ADO ISYNA1 G0S2 RNASE4

Decreased expression (109):
ABCG1 ACTG2 ADNP AGO2 AKAP13 ARFGEF1 ARHGAP12 ATP9A AURKA BAMBI BLM BMPR1A CA12 CCNA2 CD58 CDC25A CDK7 CEP350 CHD9 CKS2 CNOT4 COL4A5 CTBP2 DAAM1 DCLK1
DCPH1 DLK1 DNAJA1 DNAJB1 ELF1 ELMO1 ERG ESR1 FABP7 FNDC3B FOXJ3 FOXO3 GABPB1 GATA3 H2BC8 HSPH1 IDI1 IGF1R JMJD6 JPT1 KCNK1 KIAA0485 KIF14 KLHL9 KPNA2
LARP4B MAP3K4 MAPK6 MED13 MGP MRTFB MTF2 MYH10 NCK1 NCOA3 NFIB NFKBIA NOL11 NOTCH2NLA NRIP1 NUP85 PIAS1 PIK3C2B PIK3R1 PITPNC1 PLCB1 PLEKHA5 POLG2 POLR1D PPFIBP2
PPM1D RAPGEF2 REV3L RNF111 RUFY3 SACM1L SASH1 SEC62 SETD5 SLC5A3 SMAD3 SORL1 SPOCK1 SWAP70 TASOR2 TBL1XR1 TCF7L2 TGFBR3 TIAM1 TIPARP TLE1 TLK2 TMEM135 TNS3 TRPS1
TSC22D2 TSPAN14 TUBD1 USP6NL VGLL4 ZHX2 ZMIZ1 ZMYM2 ZNF292

Gene list: BRD-K00317371_-666_MCF7_6.0_h_10.0_um
